Organism: Homo sapiens
Source: Enrichr library LINCS L1000 Chem Pert
Set type: genes differentially expressed after treatment with a drug or compound
Resource: https://clue.io/

Up-regulated or higher (60):
GPI COMP PIGB FYB1 PGK1 TTC3 DHRS2 NPR3 RUNX1T1 DAPK1 CD99 SLC16A3 TMEM176B MAGEA3 HSP90B1 SFRP4 PAN2 PIR DDX17 EPCAM FOS RFTN1 ANXA3 PDIA5 SLC43A3
SELENOP SDC2 CD81 POLR2E SPARC CCN1 CILP CCL13 IGFBP2 CYFIP2 IL7R SOX4 ENPP4 DHCR7 AQP3 ATP6V0E2 COL11A1 SMPDL3A OLFM4 CBR3 NCKAP1L GPNMB CSTA PLAGL1 TIMP3
MCOLN1 DNAJC12 DSTN APOD PRKACB SAT1 ENO1 GLUL THBS1 CDH11

Down-regulated or lower (51):
- CADM1 (cell adhesion molecule 1)
- SUV39H1 (SUV39H1 histone lysine methyltransferase)
- CCL20 (C-C motif chemokine ligand 20)
- PSRC1 (proline and serine rich coiled-coil 1)
- CA12 (carbonic anhydrase 12)
- ID3 (inhibitor of DNA binding 3)
- SPEN (spen family transcriptional repressor)
- ZFP36L2 (ZFP36 like 2 zinc finger CCCH-type)
- PLK2 (polo like kinase 2)
- STK24 (serine/threonine kinase 24)
- ZC3H4 (zinc finger CCCH-type containing 4)
- KRT23 (keratin 23)
- WAPL (WAPL cohesin release factor)
- JCHAIN (joining chain of multimeric IgA and IgM)
- PIK3C2B (phosphatidylinositol-4-phosphate 3-kinase catalytic subunit type 2 beta)
- CHD7 (chromodomain helicase DNA binding protein 7)
- NCK1 (NCK adaptor protein 1)
- CELSR2 (cadherin EGF LAG seven-pass G-type receptor 2)
- DNAJB1 (DnaJ heat shock protein family (Hsp40) member B1)
- LCN2 (lipocalin 2)
- CDC25A (cell division cycle 25A)
- CCNF (cyclin F)
- CKS2 (CDC28 protein kinase regulatory subunit 2)
- PPM1D (protein phosphatase, Mg2+/Mn2+ dependent 1D)
- ZEB1 (zinc finger E-box binding homeobox 1)
- POLD3 (DNA polymerase delta 3, accessory subunit)
- MMP7 (matrix metallopeptidase 7)
- SLC7A1 (solute carrier family 7 member 1)
- JADE2 (jade family PHD finger 2)
- TRPS1 (transcriptional repressor GATA binding 1)
- GABPB1 (GA binding protein transcription factor subunit beta 1)
- CD200 (CD200 molecule)
- EXT1 (exostosin glycosyltransferase 1)
- TBP (TATA-box binding protein)
- OBI1 (ORC ubiquitin ligase 1)
- NRCAM (neuronal cell adhesion molecule)
- JMJD6 (jumonji domain containing 6, arginine demethylase and lysine hydroxylase)
- EIF5 (eukaryotic translation initiation factor 5)
- FUT8 (fucosyltransferase 8)
- CXCL5 (C-X-C motif chemokine ligand 5)
- ARID4B (AT-rich interaction domain 4B)
- SIK1 (salt inducible kinase 1)
- CDCA4 (cell division cycle associated 4)
- ZNF217 (zinc finger protein 217)
- ZNF24 (zinc finger protein 24)
- TNS3 (tensin 3)
- CCND2 (cyclin D2)
- NUSAP1 (nucleolar and spindle associated protein 1)
- RRS1 (regulator of ribosome synthesis 1)
- CEBPA (CCAAT enhancer binding protein alpha)
- ZHX2 (zinc fingers and homeoboxes 2)

Set: LJP005 MCF7 3H-WZ-3105-0.37
